Organism: Homo sapiens
Source: Harmonizome dataset LINCS L1000 CMAP Chemical Perturbation Consensus Signatures
Set type: small molecule perturbation
Association: gene-small molecule associations by differential expression of gene following small molecule perturbation
Measurement: gene expression by L1000 assay

Increased expression (364):
ADGB, H4C7, TRAIP, KIF5C, ADPGK, WIF1, RAB5IF, IL4, MYO16, TSPYL1, NCAPD3, LLPH, RAP1B, WNT3, PANK2, RLN1, PVT1, SOCS2, LYZL6, GALR1, OR51E2, PPP1R2C, TSKS, RAD52, DECR1,
MC3R, HADHA, SLC25A30, PARP11, H2AC14, PI15, SLC6A11, POP4, IFNW1, ATXN7L1, DUS2, ISOC1, FSCN2, PRPS1L1, PDX1, CFAP46, OR11A1, TRIP13, NEIL3, DGCR6L, H1-1, NKX2-5, H4C1, VWA7, CDH7,
CCDC40, P3H4, S1PR5, GJA5, H2AC18, ZNF460, PCDHB8, NUDT6, GRIK4, KCNF1, CYB561D2, SOX1, EFHC1, PSPN, EOGT, CLUL1, PSME1, PTTG1IP, ZPBP, CCDC181, C3orf52, ZNF629, TSSK1B, PHTF2, LCN1,
ABCC2, TSSK2, ZBTB33, ELOVL6, SFMBT1, METAP1, NPBWR2, LOC283683, PCDHGB4, CENPN, INSL4, ASB4, FBXO22, EPHA7, ADGRG6, PAGE4, MRM2, ETF1, H2AP, DNAI7, FAM90A1, PYGO1, ADAM29, PIGL, MSMB,
GALR2, MED31, CETN3, C1GALT1C1, PPP4R4, CARD14, VGLL1, KCNA10, NECAB3, AMHR2, CLUHP3, PTGS2, MLANA, PSME4, PSME2, EFNB3, KLRC3, CCAR2, ZBBX, FGF5, NPAS2, SIM2, TAS2R13, ADGRE1, ZNF613,
RFC3, LDAH, CIDEC, COL9A1, PARD6B, TLX3, RSPH14, DNAH17, FN3K, CHMP4A, PHB2, LRRC49, CCT6A, MMP20, IL2, POU6F2, N4BP2L2, H2AC13, RPL13P5, ABO, SERPINB7, IFNG, MCMBP, MRPL41, PART1,
POM121L2, IFT54, SRCAP, SCGB1A1, TTC19, OR2F2, KAZALD1, CADM1, ACTL7A, S100A4, TIMM22, FAT1, CYP1A1, GSC2, GNGT1, ALOX15B, MB, ADGRF1, PRM1, MKRN3, OR7A17, CCT6B, DEXI, GIP, CHMP6,
FECH, H2BC15, LNPEP, LRRC36, ATAD5, CFAP43, AURKB, CASP4, OVOL1, SLC13A4, CCDC70, CEACAM3, ADGRG2, TMEM165, NAA11, RANBP17, EYA4, TARP, HOXD11, NDUFAF3, AP4E1, ARHGAP28, BMP3, ACSBG2, SEPHS2,
GCM2, PARG, PGC, LIM2, CC2D2B, ASMTL-AS1, DLX4, UBE2I, CTAGE11P, ROBO1, FRK, BMPR2, TTC12, PRKAR2B, MAK, ADH5, TM9SF2, LAMA1, TEDC2, TRAPPC4, BRDT, POLG2, DUSP21, CADM4, SYNGR4,
CBX3, CHST12, MYLK3, ACTL8, IFI35, KLRD1, AKT1, GPR87, EXOSC9, POLDIP2, PPIL6, ZNF334, SHCBP1, DKK1, DCLRE1A, APH1B, PGAP1, NUP155, DNA2, TNFRSF21, PRSS22, HOXD9, ATXN2L, WNT6, ZNF562,
TXNL4A, PDIA3, PAX3, UEVLD, PCNP, TMC7, IL26, H2BC13, TRPM2, IQCH, CDH9, IRX4, MAPK4, DLGAP1, GMPR, DUSP11, PRDM8, HTR1B, GATA1, SEC24B, ELOA2, MNS1, POLR3K, MIA, RS1,
LRRC3, HS2ST1, IFT52, RAD51, NMT2, GAPDHS, KIF25, NAA50, TWF2, CFAP69, DHRS2, MIPEP, TEX30, SNX29, ZNF266, IL9, PDYN, ATP6V0B, MATN4, SYTL2, NIPSNAP2, TMA16, ANKEF1, STAMBP, RLN2,
MYO19, CHRM4, ZNF205, AANAT, CRYBB2, PPP2R3C, SERPINB13, BMAL2, CENPQ, TRMT9B, RGS20, GNPTAB, EFCAB6, PPP2R3B, CYP2F1, PRKD3, KRTAP2-4, TMEM143, PDCD6, DNAH3, S1PR2, ADRB2, FOXD2, CCDC57, SLC5A4,
POLR2J4, CPAP, PRSS50, FER, WTAP, C22orf31, BZW2, PARPBP, RAB40AL, IFNA1, KDM4D, CIRBP, SEMA3D, PLEKHF1, NCR1, ZNF771, JAK2, RBL1, NVL, MME, FGF18, HOXC13, TREX2, DMP1, CLDN9,
UPK1B, GFM1, CLXN, PACC1, MEPE, FAM182A, LBR, CBX8, CSTF1, AVPR2, ZNF391, RNF32, HIGD1A, DAP3

Decreased expression (200):
AGL JUP DEPTOR PELI2 PLPP3 PLSCR4 AVIL PPP1R11 SLC2A3 RGS16 PLPBP DDAH2 ZNF395 PABPC4 TNS3 PDGFRB INPP4A MYLK GPBP1L1 ELL CCND1 ABLIM1 DEPP1 TADA2A RGS5
SOWAHC ZNF302 PDK2 TBXA2R JAM3 MAN1C1 TNIP2 HIVEP2 DUSP22 FNDC3B CDK14 ICAM3 GPI DUSP3 CSF1 TUBB2A SERPINH1 ECHDC2 RTL8C UNC5B LY96 WWOX FTSJ1 MARK4 OLFML2A
MRC2 FAM13A NMRK1 IL17RA ARHGEF6 FAM32A SLC39A14 BDH1 DDR2 FAM193B EFNB2 VPREB1 HTRA1 MYO1D RHOH CRKL CD53 COL4A1 SPARC LASP1 RNF220 SNX7 YWHAH ARID5A PPFIBP2
KLHL26 TSC2 HSPB1 LAMA3 CLIP3 SATB1 ARHGAP22 A2M UPF1 CYLD DLK1 FAM50B PITX2 TIMP3 CBX7 OSBPL1A GREB1L SPTBN1 ATP2A2 TBCB EEIG1 ITGA9 HDHD5 HSPA6 SPRED2
SH3PXD2A POU2AF1 WAC GJA1 WDR7 VASH1 SERPINB1 KCNJ2 VPS8 PPME1 TADA3 COL1A1 TPCN1 TM6SF1 HOMER2 SLC2A6 MZB1 HADHB THBS2 BSDC1 KLF9 PLVAP CYP2C19 ABCA1 DMPK
WIZ SLC16A2 KDM5B RGS4 ARMCX1 PRG2 TG ITPKB RHBDF2 PNRC1 PCBD1 PRDM2 VEGFA CCDC93 ARID3A KLHL3 KLF7 TRH RCAN2 TSC1 DTX4 PTP4A3 SRPRB SEL1L3 KLF11
HK2 RNF122 P2RY13 MED13 NFASC MYH9 DVL3 HECTD3 DYSF AK4 RIMBP2 PADI2 ANGPTL2 UBXN2B PI4KA TLN2 TAC3 KCNS3 EIF4EBP1 MAL SORT1 XKR8 ITIH5 ANKRD13C-DT MOCS1
PCF11 TTLL7 KHDRBS3 LZTR1 AGPS BACE1 FOXE1 AKAP8L ICAM1 PEBP1 JUNB SERPING1 PRRC2B AGO3 ATP11B TMEM204 OR10H3 FICD SCMH1 ADAMTSL3 ZC3HAV1 ISYNA1 NID2 AMPD3 GSTM4

Gene set: BRD-K73874262
